Silenced gene: DIS3
Species: Homo sapiens
Database: CM4AI KOLF21J CRISPRi Gene Perturbation Atlas, Harmonizome

Up-regulated genes (45):
RRAS LDLRAP1 NAALADL2 SLC35G1 OR2H2 DENND3 ZBTB14 PHOSPHO2 TRIM59 HSF2BP ZFAND3 KIRREL1 DNLZ ACSF2 ARFRP1 FGF1 DCDC1 BEND5 BTBD8 IL15RA TCP11L1 YPEL5 TBL2 MAN1C1 NEK5
ALDOC EPPK1 RHOG TNFRSF10C NUP210L RBAK IGHMBP2 ZBTB41 KCNIP1 NT5M SMAP2 CLSTN2 SPCS1 TGFBRAP1 CORO1A CLPB NFYA TWNK TBC1D22A ANKRD54
